Organism: Homo sapiens
Source: Enrichr library Proteomics Drug Atlas 2023
Set type: proteins whose abundance changes after treatment with a compound
Resource: https://www.nature.com/articles/s41587-022-01539-0

Up-regulated or higher (143):
ABCF1, ABHD17C, ALG13, AMD1, ANAPC11, ANKRD13B, ARHGEF35, ATP8B1, AXIN2, B2M, BAIAP2, BRF2, BTRC, CA8, CCNE1, CCP110, CD82, CDC20, CDC25A, CDC34, CDK2AP1, CELSR2, CENPO, CEP70, CLK2,
COPRS, COPS7A, DCAKD, DCLRE1B, DIXDC1, DKK1, DNAAF2, DNAH6, DNAJC24, DNAL4, DNM1L, ELFN1, EMC10, ENKD1, ESYT2, ETV3, FAM177A1, FAM219B, FANCC, FBXO10, FRS2, FUNDC1, FZD7, GABPB1, GLUL,
GPD1, GRK5, GTF2IRD1, HEBP2, HEMK2, HERC3, HGH1, HMBOX1, IER5, IFIT1, IFT43, IP6K1, JMJD4, JPT1, JRK, KCTD12, KIAA0825, KIF1B, KLF10, KLHL17, KLHL23, LACC1, LMF1, LRRC49, LRRK1,
LSM3, MAP4K4, MIEN1, MYL3, N4BP2L2, NAGS, NAV3, NEK2, NES, NFKBIE, NFU1, NIPA2, NUDT8, PAFAH1B2, PANK3, PDCD7, PDE4B, POLR2I, PSRC1, RNF114, RNF25, RNFT2, RPUSD1, RTN4RL2, SNRK,
SOX4, SPC24, SPEG, SPIN4, STRIP2, SYCP1, TANK, TBC1D22B, TCF7L2, TFAP4, TMEM39A, TMEM9, TMUB2, TNFRSF21, TNS4, TOB2, TPM2, TRAF5, TRIB1, TRIM16, TRMO, TRPM7, TSR2, TTC3, TTLL5,
TXNL4B, TYW2, UBE2A, UBE2D3, UBE2R2, UBE2W, UPF3A, VAMP8, VDR, WNT10B, YAP1, ZDHHC8, ZFHX4, ZNF335, ZNF564, ZNF672, ZRANB1, ZUP1

Down-regulated or lower (147):
RAB19, KCTD18, MROH6, PGGHG, PPP1R8, ABCD1, CEMIP, C7, MRPL55, ROGDI, ZNF337, CFAP410, BBS1, ZNF320, NUDT14, ULK1, RABAC1, MCTP2, MYH2, MBOAT1, TINAGL1, SRD5A3, ATE1, LEPROTL1, KLK6,
ODF2L, SERPINB1, CCN2, ARHGAP23, NRP1, BRD10, BDP1, NCOA1, ARHGEF10L, PAH, KDELR2, APOB, MYOM2, S100A14, TMEM143, RDH10, MNX1, PPP1R15A, PNPLA2, RNF145, ELF3, GNAZ, HECA, RFNG, CAPZB,
ZNF646, DNAH12, FKRP, TRAK2, SLC43A2, NAA80, B3GALNT1, S100A6, TMOD2, DEPDC7, FBXL3, TULP4, TBC1D12, KDELR1, RIN3, FAM241B, ITFG1, RHOQ, MAN2C1, BTBD3, FBXL8, TACSTD2, F2, SPHK2, KLHL15,
GLRX, H6PD, SEC14L2, HRH1, GIGYF1, IQCE, SIGIRR, CCDC9B, THSD4, NDUFA11, FBXL16, ZNF532, CRAT, VTN, AGTRAP, TMC7, DXO, DHRS3, ZBTB45, HMCN1, GID4, JMJD8, ZG16B, CYBRD1, NR4A2,
SLC41A3, IL13RA1, CACNA1A, DMAC2L, COL14A1, SERINC1, PCDH1, ARFGEF3, FRK, CCDC57, LTBP3, RRAGC, SNAPIN, CCDC110, PLAUR, MCM9, CRABP2, BMP8A, STX1A, ATP9A, EIF4EBP1, TFPI, SLC67A1, ADSS1, FN1,
GDF15, IGFN1, EXPH5, PLIN2, MFSD6, SCNN1A, PSEN1, MYADM, TNFAIP3, SLC39A11, BAZ2B, APOE, ADIRF, SPTA1, KDELR3, GLI2, GIN1, MINDY4, B3GNT3, PTGES, TMBIM6, LOXL2

Gene list: Febuxostat
